Gallic acid (hydrate)_SW 1271
Homo sapiens, Harmonizome dataset Tahoe Therapeutics Tahoe 100M Perturbation Atlas

Gallic acid (hydrate) perturbation in SW 1271 cell line (Tahoe Therapeutics)

Set type: drug perturbation
Association: gene-drug perturbation associations by differential expression of gene following drug perturbation
Measurement: gene expression by RNA-seq

Increased expression (100):
- AKAP12 (A-kinase anchoring protein 12)
- HSP90B1 (heat shock protein 90 beta family member 1)
- ERBIN (erbb2 interacting protein)
- DERA (deoxyribose-phosphate aldolase)
- RPL23 (ribosomal protein L23)
- NAP1L1 (nucleosome assembly protein 1 like 1)
- CEP250 (centrosomal protein 250)
- TRIO (trio Rho guanine nucleotide exchange factor)
- HOOK2 (hook microtubule tethering protein 2)
- RBM39 (RNA binding motif protein 39)
- SMAD3 (SMAD family member 3)
- XPO1 (exportin 1)
- CAPRIN2 (caprin family member 2)
- SLC2A3 (solute carrier family 2 member 3)
- LUC7L3 (LUC7 like 3 pre-mRNA splicing factor)
- SPAG9 (sperm associated antigen 9)
- SREK1 (splicing regulatory glutamic acid and lysine rich protein 1)
- NPM1 (nucleophosmin 1)
- ETS1 (ETS proto-oncogene 1, transcription factor)
- SAMD4A (sterile alpha motif domain containing 4A)
- YAP1 (Yes1 associated transcriptional regulator)
- TAF1D (TATA-box binding protein associated factor, RNA polymerase I subunit D)
- GOLGA4 (golgin A4)
- IGF2BP2 (insulin like growth factor 2 mRNA binding protein 2)
- NAMPT (nicotinamide phosphoribosyltransferase)
- NIPBL (NIPBL cohesin loading factor)
- ESYT2 (extended synaptotagmin 2)
- PPP4R4 (protein phosphatase 4 regulatory subunit 4)
- ATP13A3 (ATPase 13A3)
- NEDD4L (NEDD4 like E3 ubiquitin protein ligase)
- CALU (calumenin)
- ARRDC3 (arrestin domain containing 3)
- NKTR (natural killer cell triggering receptor)
- CKAP5 (cytoskeleton associated protein 5)
- RASAL2 (RAS protein activator like 2)
- MYOF (myoferlin)
- MED13 (mediator complex subunit 13)
- PBX3 (PBX homeobox 3)
- SS18 (SS18 subunit of BAF chromatin remodeling complex)
- RAI1 (retinoic acid induced 1)
- NIBAN2 (niban apoptosis regulator 2)
- TXNRD1 (thioredoxin reductase 1)
- ZC3HAV1 (zinc finger CCCH-type containing, antiviral 1)
- ANKRD37 (ankyrin repeat domain 37)
- APLP2 (amyloid beta precursor like protein 2)
- BHLHE40 (basic helix-loop-helix family member e40)
- BASP1 (brain abundant membrane attached signal protein 1)
- TRPC4AP (transient receptor potential cation channel subfamily C member 4 associated protein)
- LMAN1 (lectin, mannose binding 1)
- GSK3B (glycogen synthase kinase 3 beta)
- WAC (WW domain containing adaptor with coiled-coil)
- MED17 (mediator complex subunit 17)
- PPFIA1 (PPFI scaffold protein A1)
- CD59 (CD59 molecule (CD59 blood group))
- GIGYF2 (GRB10 interacting GYF protein 2)
- TRA2A (transformer 2 alpha homolog)
- BIRC3 (baculoviral IAP repeat containing 3)
- SMYD3 (SET and MYND domain containing 3)
- PRRC2C (proline rich coiled-coil 2C)
- AFF4 (ALF transcription elongation factor 4)
- RAB5A (RAB5A, member RAS oncogene family)
- IWS1 (interacts with SUPT6H, CTD assembly factor 1)
- PRP4K (pre-mRNA processing factor kinase PRP4K)
- SETD5 (SET domain containing 5)
- USP3 (ubiquitin specific peptidase 3)
- TUT4 (terminal uridylyl transferase 4)
- MPRIP (myosin phosphatase Rho interacting protein)
- TXNIP (thioredoxin interacting protein)
- AHCTF1 (AT-hook containing transcription factor 1)
- OGA (O-GlcNAcase)
- KDM5A (lysine demethylase 5A)
- EMSY (EMSY transcriptional repressor, BRCA2 interacting)
- NBAS (NBAS subunit of NRZ tethering complex)
- PAN3 (poly(A) specific ribonuclease subunit PAN3)
- ADAM17 (ADAM metallopeptidase domain 17)
- AHNAK (AHNAK nucleoprotein)
- HNRNPU (heterogeneous nuclear ribonucleoprotein U)
- RPLP1 (ribosomal protein lateral stalk subunit P1)
- PGK1 (phosphoglycerate kinase 1)
- TNRC6B (trinucleotide repeat containing adaptor 6B)
- TM9SF3 (transmembrane 9 superfamily member 3)
- RRBP1 (ribosome binding protein 1)
- YWHAZ (tyrosine 3-monooxygenase/tryptophan 5-monooxygenase activation protein zeta)
- MT1X (metallothionein 1X)
- OXSR1 (oxidative stress responsive kinase 1)
- GOLT1B (golgi transport 1B)
- KDM5B (lysine demethylase 5B)
- TMEM168 (transmembrane protein 168)
- SUZ12 (SUZ12 polycomb repressive complex 2 subunit)
- WBP11 (WW domain binding protein 11)
- SEPTIN2 (septin 2)
- PFKFB4 (6-phosphofructo-2-kinase/fructose-2,6-biphosphatase 4)
- ASAP1 (ArfGAP with SH3 domain, ankyrin repeat and PH domain 1)
- SYNGAP1 (synaptic Ras GTPase activating protein 1)
- SMG1 (SMG1 nonsense mediated mRNA decay associated PI3K related kinase)
- NGLY1 (N-glycanase 1)
- FGD6 (FYVE, RhoGEF and PH domain containing 6)
- HERC4 (HECT and RLD domain containing E3 ubiquitin protein ligase 4)
- NPAT (nuclear protein, coactivator of histone transcription)
- PPFIBP1 (PPFIB scaffold protein 1)

Decreased expression (100):
LDHA, HMGA2, SLC38A2, RIGI, ZSWIM6, MBNL1, ZBTB20, SEMA3A, PRR16, INTS6, DNER, SEMA3C, CD44, VCL, GPC5, IGF2, FBXL7, POTEF, FTH1, ITGB1, TPM4, DCBLD2, ATM, AEBP2, BMPR2,
EGR1, PCNX4, SVIL, TM4SF1, PHLDA1, IMMP2L, ACTG1, GPC6, BABAM2, ATXN1, EFNA5, FAM3C, AGO2, TAPBP, GLS2, IFIT2, ATG7, SATB2, LRRC49, NT5E, MTHFD1L, STAU2, FMN1, SCLT1, ITGA2,
PRSS23, MACF1, ITPRID2, ZNF609, NPAS2, EXOC4, NEDD4, SPDL1, DEK, PRELID2, DST, TBC1D5, PAG1, VDAC1, PTPRG, RANBP17, MAP4, SLC35E3, NAV2, EHBP1, MAP4K4, SERPINE2, DOCK4, PTS, UBE2E2,
DENND5B, NABP1, TLE4, LRP6, PHLDB2, WWOX, PTPN14, ENO1, MBNL2, MBD5, CENPF, LRPPRC, BRAF, MTCL2, HIBCH, BAZ2B, HLA-C, AVIL, RABGAP1L, ARID4B, CCDC88A, BIRC6, ZFAND5, N4BP2L2, PRKACB
